# HCAR1 knockdown 96h HCC515

Organism: Homo sapiens
Source: Enrichr library L1000 Kinase and GPCR Perturbations
Set type: genes differentially expressed after knockdown, knockout, mutation or overexpression of the named gene
Resource: https://clue.io/

Up-regulated or higher (300):
HERC2P3, PTH1R, ZNF780B, TAF4, SDF2, CLUH, IGBP1, MAL, PSME1, MED9, IFNA17, ATAD2B, KAT2A, GABPA, MCM3AP, C1orf216, JADE2, GMPPB, H4C7, ETAA1, AP1AR, TFCP2L1, AP4E1, RHBG, ZC3H7A,
CAB39, CDH18, OR7E24, CYSLTR2, MGAT4A, MRPL19, KCNA1, MLANA, RAB9BP1, SAXO6, NPHS2, CTAGE1, ADARB2, HMBOX1, RIPOR2, C9ORF38, ATP6V0E1, PSORS1C1, HECW1, CEP57, DPF3, PIM2, MCM3AP-AS1, MS4A5, U2AF1,
HNRNPA3P1, TACC2, POLM, OLAH, CCDC87, MAGEC2, ACTL7A, SNHG3, MAGEA8, HSPB1, SAMD9, FAM13C, LY6G6E, LINC00474, SLC39A9, RAB4A, TBX4, CDKL3, LTF, GNRH1, TBCD, MAPK4, DMP1, THG1L, LATS1,
JPH2, HERC2, SOS2, SLC12A6, SZT2, PARG, ERC1, CEP135, STAT5B, MAU2, PSMD9, DAPK3, TIMM10B, OR3A3, ZNF37BP, NPAP1, FLJ21369, SLC38A7, HOXA4, RFC1, MLLT3, PRR14L, SLC25A31, CPLANE2, RCHY1,
MT4, KLF6, RPAP1, RPL27, ADRA1A, TUBBP5, MAP2K5, FBXO4, EPB41L4A, TPTE, TAAR2, FBXO40, FLAD1, CEP63, CCT8L2, HEMK1, MTMR8, PNRC1, TUBGCP5, PMS2P1, SPARCL1, MLL4, COL4A3, PTGER1, SRF,
COBL, MRPL18, OR2J2, ZNF471, HCRTR1, ALPL, ANKRD26, GAGE1, TNFSF11, POU1F1, TBL3, CYP1A1, CHAF1A, APOOL, NPRL3, CXXC1, MRPS11, UGGT1, SELE, SLC45A2, PCBP1, GAPDHS, ASIP, KDM4A, LINC00472,
OGFOD2, OVOL2, GAS8-AS1, RPS29, ZNF391, DNAJB12, TRPM6, SIK3, PREB, PREPL, KCNJ2, FOXN1, FBXL18, SYCE1L, GSE1, MMP27, DKFZP547G183, MYO19, RPSA, PBX2, PPP4R3B, LRRC3, PSG11, DUSP8, PNMA2,
MYH7B, PCNT, RPS14, PDE6C, ACTR5, FSHB, APAF1, SMIM14, NRDE2, ZNF674, PTP4A3, MIOS, FANCE, PRKD3, LPL, CFAP46, AHSA1, FTSJ1, ATXN7L1, TMOD2, LDHAL6B, C1orf35, OR7A5, EPB41L5, OCA2,
CPEB3, MRTFA, MORC1, OR7C2, CUTC, CDK6, MUM1, FAS, SLC26A10P, RAVER2, DCC, GON4L, PPARA, FAM76A, GGTLC2, KLHL18, BPESC1, HDAC4, HADH, OR2S2, HCG4, EYA1, FAM193A, ACSF2, CANT1,
C3orf36, MRNIP, GLP2R, AAK1, CYP2U1, AURKC, EIF4G1, ZYX, IFNA7, ABCC9, DEF8, TRPC5, GOLGA2P5, LINC00837, EPHA7, TIMM17A, MCF2L2, KRTAP4-7, SLIT1, TAP2, NDUFB4, LOC729799, OR52A1, ANXA2, VAV3,
AP1S2, ELP6, NXF3, MGC4859, MSH4, OR11A1, LIG4, SLC25A12, GSTCD, DPP3, NOP16, MYH6, AKAP11, AFG2B, GPR21, BRD8, GOLGB1, SLC43A3, RPL5, QTRT1, CLN6, KIF15, OGFOD1, USP22, GFOD3P,
MFAP3L, THOC5, RBFA, GBF1, GUCA1B, ZBTB25, POLDIP2, INCENP, ASL, LOC100134713, PKD2L2, USP16, TBC1D19, RPS2, ASIC1, HLCS, SCIN, DCT, CYP7B1, STAU2, ZSCAN31, PLLP, KSR1, GLO1, VIPR2

Down-regulated or lower (300):
ABCC3, ACE, ACOT11, ACVR2B, ADAM12, ADAP2, ADCY1, ADGRF1, ALPI, ALS2CL, AMHR2, ANXA13, AOC3, APBA1, ARHGAP1, ARL4D, ARMCX4, ASB13, ASIC3, ASMT, ASPM, ATG12, ATG13, ATP8B3, ATPAF2,
B3GALT2, BCL2, BIRC5, BTRC, C10orf88, C2, CABP1, CACNA1A, CACNA1E, CACNA1I, CAMK2B, CAPZB, CASP4, CCDC40, CCDC69, CCKAR, CCL17, CD160, CD44, CDKN2D, CEACAM21, CEACAM3, CEBPE, CENPB, CEP104,
CES1P1, CETN1, CHRNA10, CKAP5, CLEC16A, CLEC2D, CLEC4M, COL3A1, COL8A1, COLQ, COX5B, CRTC1, CRYGC, CSNK1D, CTPS2, CYB561, CYFIP1, CYP2A13, CYP2C19, CYP3A43, DCK, DDR2, DENND1C, DERL2, DHRS3,
DIAPH1, DKKL1, DLX4, DNAAF1, DNAJC22, DNASE1L2, DOK2, DRD4, DUSP9, DUX1, ECE2, EDA2R, EEF1AKMT2, ENTPD2, EPO, ERCC5, ETV7, EYA2, FAM182A, FCGRT, FCN3, FGF7, FGFR2, FIP1L1, FKBP4,
FUT5, FYCO1, GAPDH, GBP1, GCGR, GFI1, GHRH, GJB4, GLRA2, GNAS, GNL3L, GOLGA8G, GPR25, GPR3, GPR75, GYG2, GZMH, H2AC17, HGC6.3, HIF1AN, HLA-C, HOXA3, HYAL4, IER3, IGKV1D-8,
IL2, IL22, IL3, IL36A, IL4, INTS1, INTS8, IQCC, IQSEC2, ITGA2, KAT6A, KCNG2, KCNH6, KCNJ14, KCNK7, KCNMB2, KCNQ1DN, KCNV1, KDM4C, KDM6B, KIDINS220, KIR2DL5A, KLK15, KLRC4, KRT3,
KRT8P12, KRTAP5-9, LHX5, LILRP2, LIM2, LIMK1, LINC03124, LOC100130741, LOC100287483, LOC145678, LOC399904, LOC80054, LONRF3, LRIT1, LRRC20, MACF1, MAG, MAP1LC3C, MAP3K2, MAP6D1, MAP7D1, MAPK8IP2, MAPKAPK5-AS1, MATN4, MCUR1,
MED4, MEP1B, MGAT3, MICAL2, MICALL1, MMP25, MORN1, MRPL22, MRTO4, MSI1, MYH15, MYOG, NCBP3, NFAT5, NHLH1, NIPAL3, NKX2-8, NR0B1, NTSR1, NUP54, OGG1, OGN, OPRL1, OR1F2P, OR2B6,
OR3A2, OXT, PADI1, PCDHB3, PCMT1, PCTP, PDE1B, PDE5A, PDE6B, PDX1, PEX10, PFKFB2, PHF20L1, PLEKHB1, PLEKHB2, PLXNB1, POLB, POLR2B, POU3F4, PPP1R2C, PRKG2, PRKRA, PRSS1, PRX, PSMD2,
PTGDR, RADX, RAP2B, RDH8, RERE, RHEB, RND1, RNH1, RSPH6A, SALL2, SCG2, SCNN1D, SDHAF3, SEMA4A, SEMA6D, SERPINB10, SERPINI2, SFRP4, SH3BGRL3, SIGLEC5, SIRT6, SIX5, SLC26A1, SLC2A4, SLC48A1,
SLC6A7, SLC9A3, SLC9A7, SMC5, SNIP1, SNTB2, SPART, SPRY4, STAMBPL1, STK11, SYNGR3, SYT12, SYT5, TAAR3P, TCL1A, TCL6, TDP2, TEDAR, TFAM, TIGD6, TMBIM4, TOLLIP, TOMM40, TPGS2, TPST2,
TRAC, TRIM48, TRPA1, TRPC7, TSKS, TUBB1, UBE2I, UNC119B, UNC13A, UXS1, VCX2, VIM, VPS37C, WDR55, WWC3, YJU2B, YWHAZ, ZBTB43, ZFP37, ZFPL1, ZHX3, ZMIZ2, ZNF132, ZNF358, ZZEF1
